Gene set: Indacaterol (maleate)_CHP-212
Species: Homo sapiens
Database: Harmonizome dataset Tahoe Therapeutics Tahoe 100M Perturbation Atlas
Description: Indacaterol (maleate) perturbation in CHP-212 cell line (Tahoe Therapeutics)
Set type: drug perturbation
Association: gene-drug perturbation associations by differential expression of gene following drug perturbation
Measurement: gene expression by RNA-seq

Increased expression (100):
- AKAP12 (A-kinase anchoring protein 12)
- GBE1 (1,4-alpha-glucan branching enzyme 1)
- FNBP1 (formin binding protein 1)
- HELZ (helicase with zinc finger)
- HIF1A (hypoxia inducible factor 1 subunit alpha)
- TOP2A (DNA topoisomerase II alpha)
- P4HA1 (prolyl 4-hydroxylase subunit alpha 1)
- HSP90AB1 (heat shock protein 90 alpha family class B member 1)
- DDX1 (DEAD-box helicase 1)
- ZFC3H1 (zinc finger C3H1-type containing)
- PLAT (plasminogen activator, tissue type)
- MARCHF6 (membrane associated ring-CH-type finger 6)
- NPEPPS (aminopeptidase puromycin sensitive)
- EXT1 (exostosin glycosyltransferase 1)
- TENT5A (terminal nucleotidyltransferase 5A)
- SREBF2 (sterol regulatory element binding transcription factor 2)
- B2M (beta-2-microglobulin)
- UBR5 (ubiquitin protein ligase E3 component n-recognin 5)
- CDH10 (cadherin 10)
- ARHGEF12 (Rho guanine nucleotide exchange factor 12)
- PRRC2C (proline rich coiled-coil 2C)
- KDM3A (lysine demethylase 3A)
- ARL6IP1 (ARL6 interacting reticulophagy regulator 1)
- GPBP1 (GC-rich promoter binding protein 1)
- GOLGA4 (golgin A4)
- OGA (O-GlcNAcase)
- SPTBN1 (spectrin beta, non-erythrocytic 1)
- SPARC (secreted protein acidic and cysteine rich)
- COL1A1 (collagen type I alpha 1 chain)
- EIF4A2 (eukaryotic translation initiation factor 4A2)
- HILPDA (hypoxia inducible lipid droplet associated)
- REV3L (REV3 like, DNA directed polymerase zeta catalytic subunit)
- TIPARP (TCDD inducible poly(ADP-ribose) polymerase)
- ARHGAP9 (Rho GTPase activating protein 9)
- CD55 (CD55 molecule (Cromer blood group))
- EYA1 (EYA transcriptional coactivator and phosphatase 1)
- COL3A1 (collagen type III alpha 1 chain)
- VMP1 (vacuole membrane protein 1)
- STARD4 (StAR related lipid transfer domain containing 4)
- MKI67 (marker of proliferation Ki-67)
- FHIP1A (FHF complex subunit HOOK interacting protein 1A)
- ACSL3 (acyl-CoA synthetase long chain family member 3)
- SCD (stearoyl-CoA desaturase)
- CDC27 (cell division cycle 27)
- TLE4 (TLE family member 4, transcriptional corepressor)
- UBA6 (ubiquitin like modifier activating enzyme 6)
- ARHGAP5 (Rho GTPase activating protein 5)
- APP (amyloid beta precursor protein)
- NUFIP2 (nuclear FMR1 interacting protein 2)
- POM121 (POM121 transmembrane nucleoporin)
- ASPM (assembly factor for spindle microtubules)
- FNBP4 (formin binding protein 4)
- HNRNPK (heterogeneous nuclear ribonucleoprotein K)
- RNMT (RNA guanine-7 methyltransferase)
- PIAS1 (protein inhibitor of activated STAT 1)
- WIPF2 (WAS/WASL interacting protein family member 2)
- NRIP1 (nuclear receptor interacting protein 1)
- RBM25 (RNA binding motif protein 25)
- HAND2 (heart and neural crest derivatives expressed 2)
- ZMYM2 (zinc finger MYM-type containing 2)
- USP34 (ubiquitin specific peptidase 34)
- RPS6KA3 (ribosomal protein S6 kinase A3)
- SSBP3 (single stranded DNA binding protein 3)
- TPX2 (TPX2 microtubule nucleation factor)
- CENPF (centromere protein F)
- MAP4K3 (mitogen-activated protein kinase kinase kinase kinase 3)
- STAT3 (signal transducer and activator of transcription 3)
- RNF169 (ring finger protein 169)
- RSL1D1 (ribosomal L1 domain containing 1)
- HNRNPUL1 (heterogeneous nuclear ribonucleoprotein U like 1)
- HMGB2 (high mobility group box 2)
- DHX9 (DExH-box helicase 9)
- NUF2 (NUF2 component of NDC80 kinetochore complex)
- SMAD3 (SMAD family member 3)
- YTHDC1 (YTH N6-methyladenosine RNA binding protein C1)
- IPMK (inositol polyphosphate multikinase)
- SOCS5 (suppressor of cytokine signaling 5)
- TENT2 (terminal nucleotidyltransferase 2)
- MSMO1 (methylsterol monooxygenase 1)
- TOX (thymocyte selection associated high mobility group box)
- BNIP3L (BCL2 interacting protein 3 like)
- FNIP1 (folliculin interacting protein 1)
- ITGA2 (integrin subunit alpha 2)
- GAPVD1 (GTPase activating protein and VPS9 domains 1)
- UBE3C (ubiquitin protein ligase E3C)
- RUNX1 (RUNX family transcription factor 1)
- BCLAF1 (BCL2 associated transcription factor 1)
- PHC3 (polyhomeotic homolog 3)
- PPIL4 (peptidylprolyl isomerase like 4)
- TIAL1 (TIA1 cytotoxic granule associated RNA binding protein like 1)
- CYTH1 (cytohesin 1)
- CTDSPL2 (CTD small phosphatase like 2)
- RAD51B (RAD51 paralog B)
- PANK3 (pantothenate kinase 3)
- TMEM123 (transmembrane protein 123)
- ANGPTL4 (angiopoietin like 4)
- SYNCRIP (synaptotagmin binding cytoplasmic RNA interacting protein)
- YME1L1 (YME1 like 1 ATPase)
- DLG1 (discs large MAGUK scaffold protein 1)
- FAM13A (family with sequence similarity 13 member A)

Decreased expression (100):
NRG1, GAPDH, RBMS3, HSP90B1, ASH1L, ACTG1, SYT1, PTPRD, IGF2, TRIO, BCAS3, LRFN5, HSPA5, THSD4, LSAMP, HSP90AA1, RNF213, SLITRK6, P4HB, BMPR2, POTEF, FRMD4A, ANGPT1, RPLP1, LINGO2,
TPM1, GNAS, LPIN1, RPL23, TRIB2, FN1, UNC5C, LOC112694756, MRTFA, RHOA, BPTF, RPL34, CADM2, IGFBP3, CEP112, CEMIP, DNAH14, ATRNL1, LGR5, LIMCH1, ENO1, KLHL13, LUC7L3, ARID4B, DNM3,
IMMP2L, NRP1, GPC5, CPED1, CNTN4, GULP1, ANTXR1, RPS17, FHIT, TENM4, IARS1, DDX46, MCL1, MGAT5, PDE4D, VPS13B, FTH1, ZNF644, PHKB, EGR1, SLMAP, EEF1A1, N4BP2L2, HMGA1, CUX1,
GLI3, LMAN1, SMYD3, DNAJC1, CDK6, PDZRN3, SLIT2, AFF3, GMDS, RPL36, IL1RAPL1, ENAH, STAT1, RPS6, RARA, TIMP3, MAML2, S100A6, SFSWAP, LGALS3BP, LDHB, SBF2, SLC7A11, RPS27, MATR3
